Organism: Homo sapiens
Source: Enrichr library RNAseq Automatic GEO Signatures Human
Set type: genes differentially expressed between conditions of a GEO RNA-seq study

Up-regulated or higher (250):
FBXW10, RP11-504G3.4, HLA-DOA, RALGPS1, POM121L9P, TOP3BP1, ST3GAL5, CHD3, PARP6, PIK3AP1, CCDC171, WDR37, PKDCC, PTPN7, RTL10, MAGED4B, DIPK2B, ZSWIM5, E2F1, RP11-188C12.2, CENPK, TMEM191B, FRMD6, AGTR1, C8orf44-SGK3,
SHLD2P3, TOX3, ABCA4, ANK3, RP13-582O9.6, STRA6, AP003419.11, AMACR, SLC25A35, PLGRKT, FZD1, GGT6, GNRH1, FBXL9P, CDKL4, MLH1, TSHZ1, HBG2, SPDYE2B, SRGAP2, ASTN2, ZIM2, HASPIN, GSTT4, SYDE2,
RIMS2, LCP1, BORA, GSTA2, KCNIP2, H2AC11, RP11-574K11.31, ANTXR1, SMAD7, DNM1, KRT80, CRELD2, TTC23, AGPAT1, CCDC13, BTG2, DAP, TIGD3, PRRG2, COBL, SKA3, DPF1, ANKRD36C, ZNF414, DBIL5P,
DSC3, RPL23AP64, E2F7, USF3, HNF1A, TLN2, C12orf57, CYP3A7-CYP3A51P, NPHP3-ACAD11, RELN, PHLPP1, CYB5R2, TSPYL2, ABC7-42404400C24.1, ANPEP, CACNB3, RP11-23J9.7, RP5-850E9.3, CHURC1-FNTB, ARSI, GALNT4, AHNAK, FAAH, RPL3L, ROCK1P1,
FOXJ1, LAMC1, STXBP6, BICDL2, EXO1, RMDN2, SURF1, ADCY1, SUV39H1, TRIM45, CTD-2318O12.1, ARHGAP22, EIF4EP2, TICRR, RGS5, LRP4, GAL3ST4, ACTMAP, ACACB, EXTL2, PEAK1, TNS3, HNRNPA1P59, TLDC2, KITLG,
TARBP2, RUMY4, COL28A1, PLA2G12B, MAML3, ZNF221, CH17-264B6.3, MUSTN1, CFAP97D1, RP11-51O6.1, C2orf92, LARGE2, RP11-793H13.10, RPS24P17, TRAIP, ANKHD1-EIF4EBP3, DDC, PAX8, ZNF318, DLEU7, GUSBP3, PTAFR, CYP4V2, SPATA46, DLEC1,
PIGM, NFKBIZ, NINJ2, TBX6, SLC26A3, ZNF542P, GS1-114I9.3, CABIN1, MCU, ITGAL, RP11-432B6.3, KHDRBS3, NICN1, PDE11A, CECR7, TTBK1, DRC12, VWA7, WFDC11, IFI44L, RP11-169L17.3, AMDHD2, DHFRP1, SMG1P7, PDGFC,
RAPGEF4, DNAJB7, SPTAN1, ACKR2, ATOH8, BMERB1, CTD-2369P2.12, EFCAB5, RP11-544M22.13, DPP10, ARHGAP26, GRIK4, FYB1, CHRNE, DOCK8, SLC7A6, ARPC4-TTLL3, PIWIL2, ATP10B, SCD5, TMPRSS9, INHBC, CLDN20, RBL1, DMD,
SLIT1, C1orf162, TMC3, IL22RA1, CTSS, TSPYL4, RBBP8NL, STAB1, CYP8B1, SMIM30, KCNG4, DNAJC9, IFI27L1, IL34, CCDC28B, SMIM17, RAD54L, ZNF677, STIL, RP1-130H16.18, SMPDL3B, DTX4, DSE, SNX18P12, GPR19,
AP1M2, RP11-474G23.1, AK9, NEURL1B, XRCC4, MAGED1, CGN, RP11-1070B7.1, GOLGB1, HNRNPA1L3, MYO7A, NFKB1, SLC44A2, PLEKHG6, POLE, NUCB2, IRAK4, CFAP44, RGL1, MAP4K1, TESMIN, TIMELESS, AQP4, CASP1, ZNF547

Down-regulated or lower (250):
CDKN2A, LTBP2, PSMD6, UBE2J2, DNAAF8, DNLZ, KGD4, CCDC22, CPTP, MEIOB, ZBTB7A, RFESD, ZNF628, PRR7, YARS2, COX16, CSTA, SLC34A3, AMIGO3, AF111168.1, EDF1, WDR3, CYBA, HAX1, TIMM21,
HSPA1L, ZNF593, BRSK1, RNMT, NPDC1, CH17-164J11.1, RPUSD1, NTAN1, RP11-566K11.2, RPF2, SLC16A6, SLX9, PTER, AFG2A, ZNF146, LRRC61, RP11-75L1.2, HAS3, MASP1, IER5L, RIMBP3C, APOLD1, FASTKD1, MRPL34, MLF1,
KLHL42, ZGPAT, SLC35E2A, NEDD8-MDP1, TAS2R6P, KLHL17, ZHX1-C8orf76, ARHGAP39, NOCT, RP11-2C24.9, GVQW1, ATP5F1D, DRC3, SENP3, ZNF775, WHAMMP2, RP11-124L9.1, CFAP100, KLHL29, RP11-468E2.6, PCGF6, GPKOW, PIM3, CUTC, ABT1,
SUPT7L, HES6, CSTB, PSMC1P1, WDR17, TIGD7, SRP14, ISG15, EEF1A1P11, SPDYE10, SH3BP2, C18orf32, SLC75A1, GTF2H2C_2, HNRNPA1P16, TBC1D10A, ACHE, NDRG1, VSIR, EMC6, BBC3, TSPO2, TMEM17, PPP2R3B, DDIT4,
TATDN1, AURKAP1, TAMALIN, EXOSC5, RP11-577H5.5, RNF149, KCNC4, TXNL4B, ADGRG3, KATNAL1, DBR1, TMEM255A, TYMP, PFDN4, WIPF3, CCDC120, THOC7, LRCH3, ZNHIT2, FXR2, PHF5A, ABHD16B, BLVRB, ATP11C, AGAP14P,
CDC34, MBLAC1, DIPK1B, TMEM167B, RHEB, AL049829.1, SLC22A4, GPN3, BEAN1, TMEM126B, MAP2K7, FBXO24, CEBPB, CATSPERG, RBM24, TSLIG3C, ATP2C2, NUDT22, AL109923.1, PKD1P1, UFM1, INMT, MEMO1, ADPRM, ALKBH1,
CLDND1, PLCXD3, LINC00674, POMGNT1, TRIM11, H2AC19, ANO8, EGR2, CLDN23, RPL9, MIGA1, SACK1F, BTN2A1, C1orf122, AP1AR, ATG4B, GTF2F2, GNB1L, IGFBP1, PPARGC1A, PTPRB, RGPD8, BAGE2, ISCA1P1, SLC16A3,
KBTBD8, EPHB1, SERPINB9, UQCC4, POR, TINAGL1, TUBE1, LRRC8C, ITGB1P1, OR2B6, ZNF582, DRAXIN, ZSWIM9, SHISA4, LAT, XKR4, SMG1P4, TRIM23, FBXL19, DTD2, DIMT1, ZNF566, YIPF4, BEST3, TIE1,
PLA2G4B, IGFBP3, CH507-42P11.8, ZNF768, NSMF, MKRN3, ZNF703, GINM1, CHRNA5, CCR6, EXOC3L2, TPBG, FP325317.1, TPGS1, UNKL, HELQ, ANXA3, KIF2A, ARHGEF1, METTL2A, ZSWIM4, CMC2, RP11-638I8.1, RABEP1, COX10,
ZNF354A, VPS37A, PLPP1, PWP1, RDH12, RIN2, METRN, LINC00680, MAK16, BRI3, ZCCHC10, GALNT16, PSD, TNFAIP8, ARID3B, CATSPERB, RP11-1212A22.1, ZNF598, PSMD10P2, UBA6, MRPL41, IER3, POLD4, CMSS1, RP11-458D21.5

Gene set: Sauchinone Cholesterol Homeostasis Pcsk9 GSE113247 1
Study: GSE113247
